Set: CPC013 A375 6H-BRD-A81530502-10.0
Species: Homo sapiens
Database: Enrichr library LINCS L1000 Chem Pert
Set type: genes differentially expressed after treatment with a drug or compound
Resource: https://clue.io/

Up-regulated or higher (73):
PMS2P5, CLU, AURKA, KHDRBS3, HOMER2, CCDC144A, CPD, ARFGAP1, ADH5, TLCD3A, GPR137, CLEC4A, CDK10, TEX10, PRY, GHR, CDC40, HCRT, FAIM, ITFG2, CLDN15, RAP1GAP, CA4, EPOR, COLGALT2,
ECEL1, CEP76, ATP6V0E1, BRD3OS, TANK, APBA1, KAT7, ZNF10, ABCA4, NOSIP, GATA1, GTF2H3, FLJ42627, GRN, GAPDH, APOE, IL16, UTP14A, BMAL1, GYS1, RPAIN, APMAP, NKAPD1, CTF1, BIRC2,
ACVR1B, CEP68, ENSA, ANGPT2, PAX4, KIF5C, CDKN2D, C1orf35, ERAL1, PLCE1, SEC63, APC2, AP3S2, PLS1, JPT2, ARHGEF3, WASHC3, MIA2, HDAC6, AKT1, BNC2, SMNDC1, AASS

Down-regulated or lower (26):
HROB, CENPM, APPBP2, DYNLL1, CPNE3, ALPK3, ANXA11, AMDHD2, DRAM1, HSPH1, GFI1B, MELK, KRT31, EGFR, NPRL2, PYGL, HADHA, AFF1, RPN1, AGPAT4, EID1, ATXN1, ZWINT, ZNF586, CMPK1,
RMC1
